# estradiol_mouse_uterus_GSE23072_ligand:78

Organism: Mus musculus
Source: Enrichr library Ligand Perturbations from GEO
Set type: genes differentially expressed after treatment with a ligand
Resource: http://www.ncbi.nlm.nih.gov/geo/

Up-regulated or higher (158):
Snhg20, Resf1, Smim48, Adipoq, Alas1, Amy1, Apoe, Aspg, Atp2b2, BC048679, Bex4, Btf3, C2cd4a, Ca3, Capg, Ccl6, Cd74, Cdkn1c, Cfd, Cirbp, Clca1, Coch, Cox17, Cox4i1, Cstad,
Ctss, Ctsz, Cyp26b1, D10Bwg1070e, Dbi, Dlk1, Eci1, Eef1d, Eif1, Eif3h, Fabp4, Fasn, Fau, Galnt15, Glb1l, Gm13777, Gmpr, Gpd1, Grb7, Grn, Gsn, Gstm1, H1f10, H2-Q2, H2-Q4,
H2-Q5, H3f3b, H3c4, H4c6, Hba-a1, Hmga1, Hsp90ab1, Id3, Ifi27l2a, Ifitm1, Ighg3, Inmt, Itgb5, Krtap4-6, Lars2, Lgals3, Lgals4, Lpl, Ltf, Ly6e, Lyz1, Lyz2, Malat1, Moxd1, mt-Co2,
Myl6, Ndrg1, Ndrg2, Neat1, Nedd4, Nudc, Nyx, Pabpc1, Pals2, Pdxk, Pigt, Plin2, Prap1, Prxl2a, Psap, Ptprz1, Rabac1, Rbm42, Rbp4, Retn, Rpl11, Rpl13, Rpl13a, Rpl17, Rpl18a,
Rpl22, Rpl26, Rpl34, Rpl35, Rpl35a, Rpl36, Rpl37a, Rpl38, Rpl41, Rpl5, Rpl7, Rpl9, Rplp1, Rplp2, Rps11, Rps12, Rps14, Rps15, Rps16, Rps17, Rps18, Rps19, Rps23, Rps24, Rps25,
Rps26, Rps27a, Rps28, Rps29, Rps3, Rps4x, Rps7, S100a6, Scd1, Scpep1, Serpina1d, Sh3bgrl3, Slc16a11, Slc1a5, Slc25a4, Slc6a6, Snrnp70, Snrpg, Sphk1, Spp1, Sprr2a1, Sun2, Tcap, Timp2, Tmbim6,
Tmsb4x, Tomm7, Txnip, Uba52, Ubb, Ubc, Wfdc2, Zfp36l1

Down-regulated or lower (442):
Tmem158, Apcdd1, Banp, C1ra, Ebp, Sptssa, Septin8, Pycr2, Hmgn2, Cavin2, Ccdc85b, Trim47, Pgm5, Lgals1, Dynll1, Uqcr10, Tspan13, Tagln, Antxr2, Actc1, Ift27, Ik, Txndc17, Tuba1a, Nudt4,
Fxyd6, Dexi, Ngdn, Alyref, Vapa, Hoxb7, Actr3, Zyx, Tsc22d3, Tmem109, Mylk, Jund, Hspa5, Rbm14, Nenf, Cox6c, Osbpl5, Rspo1, Lypla2, Hnrnph2, Nme2, Tuba1c, Cldn3, Cyb5r3, Pigc,
Krt7, Col18a1, Mt2, Cables1, Krt18, Fhl1, Atp1a1, Klf2, H2az1, Cnbp, Midn, Ldhb, Lima1, Igf2r, Gabarapl1, Armcx2, Setd2, Calb1, Cys1, Mpzl1, Snrnp27, Srf, Selenop, Rps6, Ccdc80,
Ifngr1, Crip2, Emp2, Ifi27, Slc39a4, Plac8, Ddah2, Herpud1, Eif3m, Sil1, Mtmr6, Mbtps1, Cox8a, Mettl9, Akap12, Dcn, AU020206, Rnf7, Tubb2a, Gpc3, Sar1a, 1110038B12Rik, Rpl23a, Rpl4, Pdzrn3,
Pepd, Srgn, Gm6548, Ap1s1, Ranbp1, Atp5pf, Ptma, Chchd2, Vim, Dbp, Sfpq, Stx18, Selenof, Atp6v1f, Lims2, Ramp2, Actn4, Arhgap35, Hspa14, Ptpra, Vdac3, Ddx5, Ciao2b, Npdc1, Igfbp7,
Nsg2, Cfh, Ppid, Blvrb, Rpl3, Rps13, Eci2, Ehd1, Nt5dc3, Nsmce4a, Scap, Pcolce, F11r, Arhgef17, Actg2, H3f3a, Upf3a, Tmem43, Cdh1, Gjc1, Ran, Palld, Mrfap1, Mrpl51, Sdhd,
Cd81, Atp5f1c, Pdgfrb, Fgl2, Sorbs1, Pttg1, Ier3ip1, Ywhah, Nfkbia, Rheb, Rpl15, Marcks, Fxyd4, Tppp3, Clta, Emc4, Actr1a, Phf10, Nid1, Eml2, Eif4a2, Ctsd, Serinc1, Ctnnb1, Pls3,
Polr2m, Dusp6, Ndufb11, Psma5, Zcchc7, Slc4a7, Tspan4, Rhoc, Tm4sf1, Actg1, Cpe, Anxa1, Gm13112, Ss18, Pdcd6, Atf5, Pcp4, Kctd12, Hexim1, Dnal4, Acta2, Grcc10, Cdc37, Rpl27, mt-Nd4l,
Tnfrsf1a, Atp5mk, Ddr1, Ndufa8, H2ac1, Tpm4, Rab5if, Atp5f1a, Rpl18, Ttc4, Ehd4, Itga11, Arl8a, H2az2, Id1, Ptgr3, Erp29, Ppp1cb, Sub1, Cox5a, P4hb, Tra2a, Col16a1, Sec61a1, Napsa,
Hsph1, Fance, Prnp, Calm3, Mgrn1, Cnn1, Klf4, Hsp90aa1, Mcm6, Ldha, Rarres2, Hspa8, Mrpl28, Mcl1, Myl9, Stambp, Bok, Fzd1, Atp6v1d, Atp5f1b, Klk1b3, Pgrmc1, Plekhs1, Hps4, Cxcl14,
Cdk2ap2, Pdgfra, Fkbp9, Lamtor3, Cldn7, Hdac5, Tnnc2, Rpl29, Ptms, Clic1, Tpt1, Tgfbi, Hnrnpf, Rgma, Morf4l2, Ppic, Ckap4, Glud1, C1qbp, Paip2, Pgap4, Ggt6, Nono, Ccn2, Il6st,
Dctn3, Pgk1, Mgp, Cbr1, Pagr1a, Pomgnt2, Cd34, Ndufc2, Fbln1, Polr2g, Sdf2, Myh9, Psmb4, Ltbr, Matn2, Echdc2, Anxa2, Klk1b24, Mpzl2, Mfge8, Rpl10, Tdrd7, Aldh1a2, Stk25, Selenok,
Gas6, B930095G15Rik, Gpi1, Rpl7a, Ddit4, Mcts1, Pelo, Dab2ip, Rps15a, Rps15a-ps4, Dynll2, Itm2b, Adamdec1, Cnpy2, Cox7a2l, Lmod1, Selenok-ps1, S100a10, Adipor2, Gstm3, Il11ra1, Cdc42ep4, Tax1bp3, Chmp7, Ggh, Egfbp2,
Lum, Pcna, Maged1, Hprt1, Fam168b, Rab7b, Wdr1, Epdr1, Plac9, Lsm4, Hacd3, Sec61b, Srrm2, Thbd, Taldo1, Irf2bp2, Col1a1, Oat, Aqp1, Rpl39, Fth1, Sf3a3, Wt1, Dusp26, Des,
Sec61g, Pamr1, Ogn, Cox6a1, Serpinh1, Tpm2, Ndufb10, BC048507, Gm12503, Cbx6, Coa3, Prmt2, Paox, Pcbp1, Ptgr1, Sparcl1, Nptn, Ptprs, C1s1, Acaa2, 4833439L19Rik, Pkig, Tspan31, Ltbp4, Rer1,
Gas5, Eeig2, Prelp, Flna, Siva1, Lrrc58, Eef1a1, Nup85, Rnf187, Fbl, Srp14, Lrrc17, Maob, Efemp1, Mat2a, Coxfa4, Tmed9, Eif3l, Cav1, Iglc3, Rpl30, Saraf, Sem1, Nkd1, Hnrnpm,
Utp11, Calm2, Krt12, Cbr3, Ndufa13, Nbl1, Gm11545, Rasl12, Dynlt1b, Eif4a1, Atp5mc3, Cnn3, Mdh2, Pacsin3, H2-K1, Aldoa, Hnrnph1, Irf6, Pdia3, Cebpd, Hoxa11, Myl12b, Maoa, Morf4l1, Pdlim3,
Prdx2, Vti1b, Cct5, Arhgef25, Septin7, Hint1, Myh11, Erdr1x, Ctsl, Tubb6, Cd9, Aimp1, Tubb5, Nfe2l1, Chchd1, Postn

Study: GSE23072
